phthalylsulfathiazole
Homo sapiens, DSigDB

Evidence: expression signature from Connectivity Map microarrays

Down in HL60 cells (6):
- EML4 (EMAP like 4)
- PRKAR1A (protein kinase cAMP-dependent type I regulatory subunit alpha)
- WEE1 (WEE1 G2 checkpoint kinase)
- SRPK1 (SRSF protein kinase 1)
- UBE4B (ubiquitination factor E4B)
- TMPO (thymopoietin)

Up in HL60 cells (3):
- ADGB (androglobin)
- PHF7 (PHD finger protein 7)
- RBPMS (RNA binding protein, mRNA processing factor)

Down in MCF7 cells (1):
LINC00273

Down in PC3 cells (21):
CBFB, CD46, COPA, CREBZF, CSTF2T, DDX3X, EXOC5, MAT2A, MET, MEX3D, NDRG3, PRP4K, PSAT1, RRN3P1, SCAMP1, SGPP1, SPAG9, SSX2IP, TAF9B, THBS1, XPO7

Up in PC3 cells (3):
DSPP, H1-3, ZC3H7B
